# SERPINE2

Organism: Homo sapiens
Source: Harmonizome dataset LINCS L1000 CMAP CRISPR Knockout Consensus Signatures
Set type: gene perturbation
Association: gene-gene associations by differential expression of gene A following perturbation of gene B
Measurement: gene expression by L1000 assay

serpin peptidase inhibitor, clade E (nexin, plasminogen activator inhibitor type 1), member 2. This gene encodes a member of the serpin family of proteins, a group of proteins that inhibit serine proteases. Thrombin, urokinase, plasmin and trypsin are among the proteases that this family member can inhibit. This gene is a susceptibility gene for chronic obstructive pulmonary disease and for emphysema. Alternative splicing results in multiple transcript variants. [provided by RefSeq, Aug 2012] (NCBI Entrez Gene Database, 5270)

Increased expression (249):
GNAS, SYNGR3, ANXA1, CA2, S100A10, ATF3, DRC9, TAGLN2, TM9SF3, SELENOP, MAL, CD59, TFPI, FXYD3, RAD23B, KRT13, MLF1, ARPP19, TACSTD2, F2RL1, FOXG1, GDI2, HSPD1, MUC5AC, GPRC5A,
KRT19, NDFIP1, MAT2B, SPRR3, CHMP5, CDC42, ATP5F1C, DCK, MAGEA3, DAZAP2, CSTA, TFPI2, DAXX, FLRT3, PEG3, DEFB1, CHEK2, FABP5, RCN2, MCL1, ARPC5, PEA15, ATG5, SNX3, CSRP3,
RAB13, PDIA3, SLC4A4, CTBS, KRT5, S100P, NMD3, TSC22D1, TSPAN6, SNHG32, TSPAN1, HTRA1, DHRS2, SCP2, BAALC, LGALS13, CDH3, SMAGP, NDUFB5, NPM1, CCR7, RALB, ADPRM, BEX1, FDX1,
PPARG, SCAMP1, SOX11, MT1M, ACAT2, HSP90AA1, COMMD10, NCOA4, CTSC, UBE2E1, CYB5R4, APOBEC3B, PIP5K1A, PRKCH, CAMK2N1, GAP43, GABARAPL2, MSMO1, BTG3, PPP3CA, NIBAN1, AQP3, COX7A2L, PSMA6, SAT1,
ELL2, CGRRF1, ARPC3, SINHCAF, MGST3, BASP1, SCARB2, REEP5, S100A2, PSMD10, ERGIC3, CDC37L1, PITX3, ADH5, S100A7, S100A14, SPATS2L, SLC1A1, GPR37, PFDN5, TRAM1, TMBIM1, MARCHF5, CLIC1, CCT4,
BCAS1, GLUL, AOC1, CCNB1IP1, MT1F, HSBP1, CLINT1, DHRS9, ID1, MRPL19, SPTSSA, RSL24D1, FN1, GHITM, LMBRD1, PIGP, SLC25A46, PDGFC, HIGD1A, GALNT3, MSLN, NCK1, LYZ, TMEM59, EAPP,
GLO1, PRDX6, GNE, AQP4, EMX2, RPS14P3, GEMIN2, MYL6B, TCTN3, GCA, TMPRSS4, RANBP9, CLCA4, IL1R2, MYL12B, VAMP5, HOXB7, CST3, MEN1, GABRB1, NLRP2, PPM1H, KLF4, EMP1, ETNK1,
RAP1B, DNAJC6, ARHGEF6, PCLAF, RNF14, MAOA, CLDN7, S100A8, FUCA1, MAGEA12, ANXA11, SUMO1, SLC38A2, CNIH1, CAPRIN1, CNOT8, MRPL40, CCL22, SET, ME2, GAPDH, ARL1, PRRG1, EXOC5, CCK,
FEZ1, CAMTA1, AK5, SLC9D1, SKIC8, DNAJB9, COX6B1, PLA2G10, ACYP2, CD99, MAP1LC3B, DDX11, YAF2, RBKS, DMAC2L, B3GNT2, KRT6A, KIFAP3, GALNT12, AKAP7, TFRC, TMEM242, FOXD1, STOM, HINT1,
ITM2C, TPM4, GOT1, ADCY3, GGH, SLC16A1, FAM216A, RPL35, GABARAPL1, PITX1, ANGPT1, QTMAN, H2AC25, BMP7, RPRD1A, LARP6, CDC123, YME1L1, MAPK1, ADH1C, UBE2B, CHCHD2, TIMM8B, EIF2S2

Decreased expression (249):
SCGB1D2, USP7, ZDHHC6, DNMT3A, SCGB2A2, CEBPA, SCUBE2, SCRIB, SCGB2A1, MGP, MLPH, GNA11, GOLGA8A, PUF60, MYH11, NAV2, GOLGA8H, LGR5, PDLIM3, CTBP2, DKFZP586I1420, TAGLN, AEBP1, COMP, ANKRD11,
SMTN, MID1, AZGP1, CXCL14, HMG20B, SERPINE2, SDC3, AMIGO2, MTUS1, CCNL2, PKD1P1, ESR1, TXLNA, ALB, CDK5RAP3, SAFB2, NPIPA1, TNFRSF25, BCHE, PODXL, FKBP9, SULF1, RAB8A, MYB, IFI6,
CEACAM1, CASP10, SMAD7, KANK1, ADCY9, ACTC1, DACH1, CAPN3, SNRNP70, IKZF1, AP3D1, GREM1, KRT23, ZKSCAN1, APOD, PILRB, NME3, UBR4, TPSAB1, HIP1, ALDH1A2, VEGFA, RPL10, ASRGL1, LUC7L3,
CNN1, ITGA7, JMJD6, LSM5, VAMP1, ARL4A, IRAK1, KANK2, SCAF4, MGRN1, MAPKBP1, ARID1A, AGTR1, PNISR, ZZEF1, LGALS3BP, ABCC10, ACSL1, DMPK, GAS6, MPPED2, DPEP1, FHOD3, SFRP4, ANKRD10,
RBPMS, PIP, TRAF5, RBM26, POLG2, ABCC5, ZMYND8, PMP22, RABEP2, MED13, SERPINA5, PNN, AKAP8L, MICAL1, EPHX2, DES, SORBS2, KLF13, CCDC69, CUX1, CDC42EP3, POU2AF1, MATN2, ACOX2, ELN,
CHD9, SRRT, AVL9, ETV5, DEGS1, IGLL1, BAHCC1, CLCN7, POU5F1P3, KLC1, ACTN1, OSBPL10, CROCCP2, CRISP3, PLA1A, ADGRG2, LUC7L, GOLGA4, PLEC, ZBTB20, IPO9, PRUNE2, ZC3HAV1, GLS, SDC1,
IGF1, TMEM63A, PTP4A3, SLC47A1, ATG3, TTC39A, MZB1, AKAP1, MAN2C1, CHD4, SPON2, MX1, MTCL1, SLC39A6, INSM1, SLIT2, BRD4, EMP3, CFB, MLXIP, NVL, ARHGEF18, MAOB, PSMC5, PRPF3,
APPBP2, NOTCH1, RAI2, KHK, USP47, FBLN2, PDZK1IP1, AMH, ARHGEF10, PYCARD, SCLY, TNC, SORBS1, SYNM, RUFY2, S100A12, NKTR, CSRP2, STK25, PDGFRL, AKR1B1, LDLRAD4, NARF, ITPRID2, DSC1,
GTF3C1, LTBP2, RAPSN, IGFBP6, NFATC3, SLC4A2, ENTREP1, PPFIA1, CYFIP2, SLC29A1, GAL, TIA1, SLC35D1, IRF7, SEMA3C, ZNF160, MBL2, SPEN, BIN1, GGCT, TNNI2, CDC20, TRRAP, MAU2, PDLIM5,
STK10, TBC1D4, NPIPB3, RBM10, TGFB1I1, POU5F1B, MMP3, NXF3, SLC16A6, UPF3A, FHIP2B, SUSD6, RUFY3, ZBTB7A, APOH, LGR4, LMOD1, PBX3, GLA, CAVIN1, SKIC2, IPO13, EXOSC10, FAM50A

Link: https://ncbi.nlm.nih.gov/gene/5270
